BHLHA9
Homo sapiens, CM4AI KOLF21J CRISPRi Gene Perturbation Atlas, Harmonizome

Up-regulated genes (261):
A2M, ABCA6, ACAN, ACKR1, ACKR2, ACP1, ADGRE3, ADGRF5, AIPL1, AKAP14, ALDH3A1, ANKRD12, APOA2, APOL6, ARG2, ARHGEF35, ARL5B, ARMH2, ASB17, ASIC4, ATAD3B, AVPR1B, AWAT1, BARX2, BBOF1,
BLNK, C17orf113, C1orf105, C1orf162, C2CD4A, C8orf76, CBLN3, CCAR1, CCL22, CD3G, CDC20B, CEP72, CES4A, CGAS, CHAMP1, CHRNA9, CHTF8, CLCA4, CLEC18A, CLEC4G, CMTM2, CNOT2, COPZ2, COX7B2, CPNE1,
CPSF2, CRYBB3, CX3CR1, CXCR6, CYP26B1, DDX53, DIRAS2, DLL4, DPH3, DSG3, EGFLAM, EMC9, ENTPD8, ERICH6, ESR1, FAM110C, FAM163A, FBP2, FDFT1, FGL2, FOXD1, FOXH1, FUT6, GABRR2, GDF7,
GET1, GFRAL, GH1, GIPC3, GJD2, GNLY, GOLGA8J, GP1BA, GPD1, GPR142, GPR149, GPR35, HAPSTR1, HAVCR1, HAX1, HBG2, HBZ, HCLS1, HCN4, HES3, HLA-DQA1, HTR4, IHO1, IKBKB, IKBKE,
IL16, IL18R1, IL1B, IL4, IMPG1, IRF2, IRX4, ISL1, ISL2, KLHL1, KLK11, KLRF1, LEF1, LHX2, LOC124904542, LRRC25, LRRC32, LRRC38, LRRC46, LRRC72, LRRC74A, LRRD1, LYPD5, MAB21L2, MAEL,
MAGIX, MAP3K19, MARCOL, MDFIC2, MEPE, MIEN1, MLANA, MMRN1, MROH5, MS4A4A, MSANTD5, MTERF2, MYBPHL, MYMK, MYOM3, NAA80, NBPF19, NCAPD3, NCOA4, NDP, NDUFAF1, NECTIN4, NFE2, NNMT, NPAS3,
NPC1L1, NPPC, NPY2R, NRGN, OAS1, OLR1, OR2A1, OR2A42, OR2D2, OR52N2, OR9Q1, OXGR1, PADI1, PATE4, PCDH8, PCDHB10, PCP2, PCYOX1L, PDC, PDE7A, PDIA2, PEAR1, PF4V1, PLA2G12B, PLVAP,
POLD4, PPBP, PPP1R9B, PPP2CB, PRRT1B, PSCA, RAB12, RBFOX1, REG4, RFX6, RGP1, RHEX, RNF112, ROPN1L, RPEL1, RRP36, S100A3, SAMD5, SCIN, SCNN1G, SCRT2, SECTM1, SERPINB7, SLC18A1, SLC22A24,
SLC25A10, SLC28A3, SLC39A12, SLC48A1, SLC6A17, SLCO2B1, SLFN14, SLITRK6, SMIM31, SOCS7, SOX1, SP100, SP7, SPATA31G1, SPDYE6, SPDYE8, SPINK14, SPINT4, SPIRE1, SPRR2D, SPRY3, SPRYD4, STMN4, TACR2, TCF20,
TCF23, TEAD3, TEKT5, TENT4A, TEX26, TF, TFAP2A, TGM3, TGM4, TIAM1, TLR6, TM4SF19, TMEM167B, TOMM34, TPH1, TPSD1, TRIM73, TTC9B, TUBB1, TUBGCP5, UBE2V2, UBTD1, UBXN10, UCP1, UGT2B15,
ULBP1, UNC93A, UTS2R, VCX, WDR88, WT1, ZACN, ZC3H12C, ZCCHC17, ZNF575, ZPLD1
